Organism: Homo sapiens
Source: Enrichr library Disease Perturbations from GEO
Set type: genes differentially expressed in disease samples or models against controls
Resource: http://www.ncbi.nlm.nih.gov/geo/

Up-regulated or higher (424):
ABCA12 ACE2 ACP5 ACSL1 ADA2 ADGRL4 ADM AGT AIF1 AKR1B1 ALDH1A2 ALDOB ALOX5AP ANKRD36B ANKRD36BP2 ANLN ANXA1 ANXA5 APCDD1 APOBEC1 APOBEC3G APOL1 APOL6 AQP9 ARFGAP3
ASRGL1 ASS1 AZGP1 BACE2 BCL2A1 BHLHE40 BST2 BTN3A3 C1orf54 C1QA C1QB C1QC C1R C1S C2 C2CD4A C3AR1 C4BPA C4BPB C5AR1 CALHM6 CALU CARD16 CARD6 CASP1
CASP5 CCL11 CCL18 CCL2 CCL20 CCL24 CCL28 CCL3 CCL4 CCNA2 CCR1 CCR10 CCR2 CCR3 CD163 CD27 CD274 CD38 CD55 CD74 CD79A CD86 CD93 CDA CDH3
CDKN3 CENPE CENPW CEP55 CFB CFI CHI3L1 CHST15 CHST2 CKLF CLC CLDN2 CLEC4A COL15A1 COL1A1 COL1A2 COL4A1 COL4A2 COL5A1 COL5A2 COL6A3 CPA3 CPVL CPXM1 CRELD2
CSF1R CSF2RB CSTA CTHRC1 CTSC CTSK CXCL1 CXCL10 CXCL11 CXCL13 CXCL2 CXCL3 CXCL5 CXCL6 CXCL8 CXCL9 CXCR2 CYAT1 CYTIP CYYR1 DAPP1 DDIT4 DEFA5 DEFA6 DEFB4A
DERL3 DLGAP5 DMBT1 DUOX2 DUOXA2 DUSP5 EGFL6 ENPP2 ENTPD1 EPSTI1 ERO1A EVI2A EVI2B F13A1 FAM30A FAM3B FBXO6 FCER1G FCGR1BP FCGR1CP FCGR2A FCGR3A FCGR3B FCRL5 FKBP11
FKBP1B FLJ35700 FOXQ1 FPR3 FUT8 GABRP GBP1 GBP2 GBP5 GIMAP2 GIMAP7 GLCCI1 GMFG GNA15 GPR171 GPR34 GPX8 GZMB GZMK H2AC19 HCAR3 HCK HCLS1 HERPUD1 HLA-DMA
HLA-DMB HLA-DPA1 HLA-DQA1 HLA-DQB1 HLA-DRA HLA-DRB1 HLA-DRB3 HLA-DRB5 HMMR HSPA13 IDO1 IFI27 IFI30 IFIT3 IFITM1 IFITM2 IFITM3 IGFBP2 IGHA1 IGHA2 IGHD IGHG2 IGHM IGHV1-69 IGHV2-70
IGHV3-23 IGHV3-48 IGHV4-31 IGHV4-59 IGK IGKC IGKV1-5 IGKV1D-8 IGKV1OR2-108 IGKV3-20 IGKV3D-15 IGKV4-1 IGL IGLC1 IGLC7 IGLJ3 IGLL3P IGLV1-36 IGLV1-40 IGLV2-11 IGLV2-23 IGLV4-60 IGLV6-57 IGSF6 IL13RA2
IL1B IL7 INSC IRF1 ISG15 ISG20 ITGA4 ITGB2 ITLN1 JAML JCHAIN KCND3 KCNS3 KDELR3 KIF11 KIT KYNU L1TD1 LAPTM5 LAX1 LCN2 LCP1 LGALS1 LIPG LOC100133583
LOC100133862 LOC100287927 LOC100290036 LOC100293211 LOC100508797 LOC100510678 LOC100510692 LOC285628 LOC643733 LOC652493 LPCAT1 LPIN1 LST1 LUM LY96 LYN LYZ MAD2L1 MAFB MCUB MIR4435-2HG MLIP MMP1 MMP10 MMP12
MMP3 MMP7 MMP9 MNDA MPEG1 MRAP2 MRC1 MS4A4A MS4A7 MZB1 NAMPT NCF1 NCF2 NCF4 NCKAP1L NEK2 NFKBIZ NID1 NOS2 NPTX2 NQO2 NUCB2 NUF2 NUSAP1 OLFM4
OLFML2B OSBPL3 P2RY13 PALM2AKAP2 PBK PCSK1 PCSK9 PDK1 PDZK1IP1 PECAM1 PF4 PFKFB3 PHLDA1 PI3 PIM2 PIR PLA2G2A PLA2G7 PLAAT4 PLAU PLAUR PLEK PNOC PRAC1 PRDM1
PRDX4 PROK2 PSAT1 PSMB9 PXDN RAB31 RAC2 RASA4CP REG1A REG1B REG3A REG4 RGS18 RGS2 RGS5 RILPL2 RNASE6 RNF183 ROBO1 RRM2 RTP4 S100A7 S100A8 S100A9 S100P
SAA2 SAMD9L SAMSN1 SCD SEC11C SELP SERPINA1 SERPINB7 SGMS1 SGO2 SLAMF7 SLAMF8 SLC16A14 SLC6A14 SLC6A20 SLC7A11 SLC7A7 SLC9A3-OT1 SLFN11 SLPI SNAI2 SOD1 SPAG4 SPINK1 SPINK4
SPON2 SRD5A3 SRGN SSR3 SSR4 ST3GAL1 STAT1 STOM STS SULF1 TAP1 TCN1 TENT5C TFF1 TGFBI THEMIS2 TIMP1 TIMP3 TLR1 TLR2 TLR8 TMC5 TMEM158 TMEM45A TNFRSF17
TNFRSF6B TNFSF13B TNIP3 TPK1 TPST2 TRIM40 TXNDC5 TYROBP UBD UBE2C UBE2L6 UCP2 VCAN VNN1 VSIG1 VSIG4 VSNL1 WARS1 WNT5A XDH XIST ZBP1 ZC3H12A ZG16B

Down-regulated or lower (176):
ZP3, CCL23, ZNF600, MT1M, GUCA2A, SLC16A1, CA7, PRAG1, PXMP2, CHP2, CDHR1, MAOA, AIFM3, SPHAR, LEAP2, TSPAN7, SOWAHA, ABCB1, LOC158402, APOBEC3B, HMGCS2, ST6GAL2, GHR, CNNM2, HPDL,
EIF1AY, CTSV, HINT3, MAMDC2, SLC30A10, BEST4, NCR3LG1, SIAE, TMEM38B, SNX30, DPP4, ZNF575, ACSF2, SPIB, MT1E, MTMR11, ABCG2, CD177, AQP8, GBA3, NUAK2, CYCS, POMZP3, RHOU, MT1X,
WASF3, PHYH, SNORD123, PLEKHG6, SLC4A4, PPP1R36, EDN3, IL1R2, SLC39A5, RRAS2, ATPAF1, HSD17B2, CAMK1D, SCUBE2, MT1H, MATN2, TRPM6, UGT1A8, NHEJ1, KCNJ2, BEST2, CES2, RAPGEFL1, PRXL2A, FCGRT,
ZFP3, PAQR5, EPHX2, CAPN13, DEPDC7, ADAM1A, SPON1, RNF128, SOX8, PGAP3, MEP1A, ITPKA, RFLNA, PKDCC, TSHZ1, GUCA2B, AMY1A, ELL3, SLC38A4, CNTN3, NHERF4, SCNN1B, HSPB3, LOC729680, VIP,
CA1, DHRS11, PBLD, TMED6, CLDN8, TLE2, PRAP1, ADH1C, URB2, RPS4Y1, PADI2, TXLNGY, CKB, NXPE4, HEPACAM2, SLC22A5, ZNRF3, PCK1, MCOLN2, PKIB, ASB13, ADIRF, NBPF1, DPP10-AS1, CYP2J2,
ARRDC4, ENTPD5, PRDX6, LOC100288092, TMEM98, RUNDC3B, TMT1B, UGT2A3, CYP2S1, NPY1R, PNLIPRP2, MT1HL1, ZNF91, VIPR1, CAMK2N1, LRRC19, ECRG4, TUBAL3, CDKN2B, BCHE, TM4SF5, ISX, DPP10, STRADB, CHRDL1,
ABAT, SGK2, VLDLR, TRABD2A, RCAN2, AQP1, LRRC57, CYP2B7P, CWH43, SEMA5A, CFH, SATB2-AS1, SLC26A2, IGSF9, PUS7, ZNF57, SLC51A, EIF3C, PRR15, ANO5, ENTREP2, UGDH, KDM5D, MT1F, EXPH5,
SLC16A9

Gene set: ulcerative colitis DOID-8577 human GSE9452 sample 923
Study: GSE9452
